# Astrocyte-enriched Genes In Mouse Cortex PMID25186741

Organism: Homo sapiens
Source: Enrichr library HDSigDB Human 2021
Set type: gene signatures collected for Huntington's disease research
Resource: https://www.hdinhd.org/

Genes (39):
PAQR6, AQP4, ITGA7, TNC, PPP1R3C, KCNN3, CCDC80, HGF, ITIH3, SOX9, PLA2G3, FMO1, GDPD2, CHRDL1, OTX1, AIFM3, LRIG1, PHKG1, SORCS2, FZD10, BMPR1B, MLC1, ABCD2, ATP13A4, EGFR,
GRHL1, FGFR3, SLC4A4, SLC6A11, NWD1, ENTPD2, CBS, ALDH1L1, SLC14A1, PLCD4, GRM3, CTH, PTX3, SLC30A10

Study: PMID:25186741
